Organism: Homo sapiens
Source: CM4AI KOLF21J CRISPRi Gene Perturbation Atlas, Harmonizome

Up-regulated genes (280):
A1CF, CCDC107, NDP, NGB, ASB2, LOC102724877, ADGRA1, CCT6B, DLX2, IL23R, PTPN7, TRIM29, SLC28A2, KCNH1, GPR83, ABCA13, APOBEC1, CASP8AP2, PGM5, FKBP1C, RBP5, TFEB, EFCAB8, ACTR3C, PCNP,
PON1, ZBED11, MYMX, GPR68, TAS2R19, ZNF181, USP50, COX7B, TSPAN32, MS4A4A, MBOAT4, SMC6, EPHA10, RNASEL, ANK1, PCLAF, FURIN, MEIKIN, RGS3, ACOT13, OTUD6A, COX7A2L, EFCAB3, UQCC2, ADAM21,
ZNF285, TEX101, ADH4, SYCP1, CCDC63, ANGPT4, NMRAL1, FSBP, PPIF, EIF2B1, MPL, EPO, PRB4, GFAP, SLC22A6, LRRC24, LTB4R2, TTC36, H2BC3, SPRR2D, ATF7, APOB, CDKN2A, TRAPPC12, TNR,
VPREB3, BBS12, EPN3, GARIN1A, FAM186B, HPX, RBM28, SNTN, SPEN, TTN, GBP2, GATA4, PCDHA9, FIBIN, PDYN, HBG2, CEP131, TLR4, LDHA, SNAI2, ASPDH, FAM149A, VWA3A, VAV1, AANAT,
HEATR9, GYS2, PITX2, MTUS2, NOTCH2NLB, ZPLD1, CCL5, TSHZ1, DENR, BARX1, LPAR4, KLHL31, NPIPB9, MOBP, HDGF, PAG1, CLCA2, TRIM74, GIP, KLK4, ABCG4, GATA3, P2RX2, THRSP, PRPH2,
MORC4, MILR1, SIGLEC9, PAGR1, MUSTN1, TLL1, CXCR4, C1orf87, PHF11, TMEM205, MANBAL, SLC2A2, SDS, OR9H1, AWAT1, C9orf152, TEKT5, MUC20, FAN1, CDK12, NDST4, PEPD, CTTN, MMP19, PF4V1,
CRK, CATSPERH, GAGE12H, OR10D3, NKX3-1, PGAM4, TNFAIP3, ZCWPW1, LRRIQ3, DSEL, CLDN14, TTYH3, REN, PFN4, TNS4, PRR15L, SPATS2L, ITGA6, CIMIP2C, DLK2, SLCO1C1, SLC36A3, KLK7, CCDC42, GJC2,
SKP2, B4GALNT2, NECTIN4, THPO, ACP3, DDTL, FBXO47, NLRP6, SLC32A1, NCBP2, OR56A3, DGCR8, NFE2, NMUR1, SEZ6L, MS4A13, SIDT2, CYP4B1, PXT1, CCNP, TFAP2A, OR14J1, HNF1B, CORO6, EGFLAM,
TNNI1, CRYGB, SLC44A4, ACADL, SIGLEC10, IYD, ALAD, ZNF382, LRRN4CL, FBXL8, CYP2F1, ADGB, GH1, NUDT2, WNT16, MT1E, VMO1, NHLH1, GMNC, RTP1, LSM10, TMEM132C, SLC11A1, RASA3, TAL2,
MEP1B, SPMIP3, CNTNAP4, GCOM1, ATP13A5, COXFA4L3, ZNF839, FIGNL2, FILIP1, PLGLB1, ZNF208, GPR87, PRH2, ERFE, UBE2QL1, RANBP10, GOLGA6L2, COPS8, GRXCR2, ATG4A, MSC, NIPA2, ZFAND2B, NUTM2A, GGT5,
TMPRSS7, GZMM, PENK, ZNF101, TMIGD1, SHOX2, OTX1, NRROS, IZUMO4, MYL10, ZFP28, TLR5, STEAP4, EFNA4, IPO11, SLC52A1, FAM90A11, RPL28, ALX4, NEU3, TBX20, MST1R, STRN4, ZC2HC1B, RUVBL1,
IDI2, LMNTD1, SLA, ADCY4, TTC24

Silenced gene: TENM1
